Organism: Homo sapiens
Source: Enrichr library LINCS L1000 Chem Pert
Set type: genes differentially expressed after treatment with a drug or compound
Resource: https://clue.io/

Up-regulated or higher (19):
ABL1, ARHGAP28, BATF, CA12, CACYBP, CBFA2T2, CEP72, CFAP45, CHRDL1, CIZ1, CLCN7, CLTA, DSG2, EP400, GMNN, GNB5, MSH6, NAXD, NOTCH1

Down-regulated or lower (8):
HMOX1, MARS1, BIRC3, FGA, BRD3OS, PHC1, DTNB, ASAP3

Set: CPC001 VCAP 6H-fit-10.0
